# AC-94-SN51_0.01uM

Organism: Homo sapiens
Source: Harmonizome dataset NIBR DRUG-seq U2OS MoA Box Gene Expression Profiles
Set type: drug perturbation
Association: gene-drug perturbation associations by differential expression of gene following drug perturbation
Measurement: gene expression by RNA-seq

Dose=0.01uM, US9815842, Example 21, MALT1 protease inhibitor targeting MALT1 (Novartis, 118540138)

Increased expression (3):
RPL31, RPS23, RPL7

Link: https://pubchem.ncbi.nlm.nih.gov/compound/118540138
